# GSE77178_1_v_3_ccnd1_mouse

Organism: Mus musculus (genes given as human orthologs)
Source: Harmonizome dataset RummaGEO Gene Perturbation Signatures
Set type: gene perturbation
Association: gene-gene perturbation associations by differential expression of genes across RNA-seq samples from NCBI GEO
Measurement: gene expression by RNA-seq

(+ex) replicate strain c56bl/6 gender male age 3 months activity exercise ccnd1 wt skeletal muscle stem cells vs (ko) replicate strain c56bl/6 gender male age 3 months activity exercise ccnd1 ko skeletal muscle stem cells (RummaGEO, )

Increased expression (1152):
ABCA1, ABCC6, ABHD13, ABHD17A, ABHD17B, ABHD17C, ABTB3, ACBD6, ACSF2, ACTR5, ACVR1, ADGRA3, ADGRL2, ADIPOR1, ADNP, ADRB1, AEBP1, AEBP2, AFG2B, AGAP3, AGFG1, AGGF1, AGPAT3, AGPS, AGRN,
AHCYL1, AHCYL2, AHR, AJM1, AK4, AKIRIN1, AKIRIN2, AKT1, ALG10, ALK, ALKBH5, ALYREF, AMFR, ANKK1, ANKRD11, ANKRD13A, ANKRD13B, ANKRD40, ANKRD54, ANKRD63, ANKS1A, ANO8, ANP32B, AP2A2, AP3S1,
AP4S1, APP, ARB2A, ARF3, ARF5, ARF6, ARFGEF2, ARGLU1, ARHGAP10, ARHGAP23, ARHGAP36, ARHGEF1, ARL2BP, ARL5A, ARL8A, ARPC2, ASAP1, ASAP2, ASF1A, ATG3, ATP11A, ATP1A1, ATP2A2, ATP2C1, ATP5ME,
ATP5MJ, ATP5MK, ATP8B1, ATP8B2, ATP9A, ATXN2L, ATXN7, AVEN, AXIN1, B3GNT2, B4GALT5, BAG1, BAG6, BAHD1, BBC3, BCL3, BCL7C, BEGAIN, BHLHE22, BLOC1S4, BMI1, BMP2, BMP2K, BMP6, BOD1,
BRAP, BRD4, BRPF3, BTAF1, BTBD1, BTBD2, BTG1, BTG3, BUD31, C11orf96, C19orf53, C1GALT1, C1orf198, C2CD2, C2CD2L, C3orf80, C5orf24, CAAP1, CAB39, CABLES2, CACHD1, CACNA1A, CACTIN, CACUL1, CADPS2,
CAMK2D, CAMK2N2, CAPNS1, CARM1, CARNMT1, CASC3, CASD1, CAV1, CCDC102A, CCDC149, CCDC3, CCDC71L, CCDC85B, CCDC9, CCNI, CCNL1, CCNY, CCNYL1, CDC34, CDC73, CDK13, CDK16, CDK2AP1, CDK5R1, CDK9,
CDKN1C, CDR2, CDR2L, CDS1, CDS2, CEBPA, CEBPB, CEBPD, CEBPG, CENPB, CENPV, CEP131, CEP170B, CEP85L, CERK, CFAP221, CFL1, CHD1, CHIC2, CHKA, CHPF, CHPT1, CHST2, CHSY1, CITED2,
CITED4, CKAP4, CLASRP, CLINT1, CLIP2, CLK2, CLPTM1L, CLSTN1, CLTB, CMAS, CMIP, CNKSR3, CNOT11, CNTLN, COL16A1, COL4A1, COL4A2, COL5A3, COL6A3, COLGALT1, COP1, COQ10A, COQ2, COX11, COX5B,
COX6B1, COX6C, COX7B, CPD, CPEB2, CPOX, CREBZF, CRK, CRLF1, CRLF2, CRLS1, CROCC, CRTAP, CRY1, CRYGS, CSGALNACT2, CSNK1E, CSNK1G2, CSNK1G3, CSRP1, CTBP1, CTDNEP1, CTDP1, CTF1, CTNNB1,
CTNNBIP1, CTU2, CUEDC1, CUL3, CYCS, CYRIB, DACT3, DAPK3, DAZAP1, DBI, DCAF10, DCUN1D5, DDIT4L, DENND2A, DENND5A, DESI2, DEXI, DGKD, DGKH, DHRS9, DHX16, DIP2A, DIP2B, DIPK2A, DIS3,
DLG1, DLGAP3, DLGAP4, DLK1, DMBT1, DMWD, DNAJC21, DNAJC25, DNTTIP1, DOCK4, DOCK8, DOK4, DPY19L1, DTNBP1, DUSP2, DUSP5, DVL1, E2F5, EBF4, EDEM1, EEIG2, EFHD2, EGLN1, EGR4, EHD1,
EI24, EID1, EID2, EIF1B, EIF2B5, EIF3B, EIF5A, ELAVL1, ELF1, ELF4, ELL2, ELOB, ELOVL7, EMC10, EMILIN2, EML1, ENHO, ENPEP, ENTR1, ENTREP1, EPB41L1, EPB41L4B, EPHB3, EPHB4, EPN1,
EPOP, ESYT2, ETNK1, EVI5, EVL, EXT1, FAF1, FAM117B, FAM120A, FAM168B, FAM174A, FAM20C, FAM219A, FAM241A, FAM78B, FAM89B, FAM8A1, FAM91A1, FARP1, FBL, FBRSL1, FBXL14, FBXL17, FBXL7, FBXO28,
FBXO33, FBXO4, FBXW11, FBXW8, FGF16, FGFRL1, FGL2, FIZ1, FLNA, FMR1, FNIP2, FOSL1, FOXC1, FOXD1, FOXD2, FOXD3, FOXJ2, FOXK2, FOXO6, FOXP4, FOXQ1, FRAT2, FXR2, FYN, FZD8,
GALC, GALNT1, GALNT10, GAR1, GAS2L1, GAS6, GATAD2A, GCLC, GCLM, GDF7, GET4, GID4, GIT1, GLRX5, GLS, GLUD1, GMDS, GNA12, GNAI1, GNAI2, GNAS, GNB1, GNG5, GNS, GOLPH3,
GOPC, GPATCH3, GPR153, GPRIN1, GRAMD4, GRB2, GRIK5, GRIN2D, GRK2, GRK6, GRSF1, GSE1, GSK3A, GSPT1, GSR, GSTO1, GXYLT1, H1-10, H2AJ, HABP4, HCCS, HDAC2, HDGF, HDGFL3, HECA,
HELT, HERPUD2, HGSNAT, HIC1, HIF1A, HILPDA, HLX, HNRNPA0, HNRNPAB, HNRNPD, HNRNPL, HNRNPU, HNRNPUL1, HOMER1, HOXD13, HOXD8, HOXD9, HRAS, HS3ST4, HS6ST1, HS6ST3, HSPA4, HTRA1, ICMT, ID4,
IER5, IER5L, IGFBP7, IL17D, ILRUN, IMPDH1, INAFM1, ING2, INHBB, INO80B, INPP5A, INTS15, IPMK, IPO9, IQSEC2, IRAK1, IRF2BP1, IRF2BP2, ISG20L2, ITGB1, ITGB5, ITPRID2, ITSN2, JAK2, JCAD,
JDP2, JOSD1, JPH2, JUND, KCMF1, KCNG2, KCTD3, KCTD5, KCTD6, KDM1A, KDM4B, KHDRBS3, KHSRP, KIAA0930, KIAA1671, KIAA2013, KIF13A, KIF7, KIFBP, KIFC3, KLF16, KLF4, KLHDC10, KLHDC2, KLHL2,
KMT2D, KMT5A, KPNA4, KRAS, KRT1, KRT2, LAMP1, LARGE1, LARP1, LARP1B, LARP4B, LATS2, LEMD2, LEMD3, LETM1, LMO2, LMTK1, LORICRIN, LRFN4, LRIG3, LRP10, LRP11, LRP3, LRRC1, LRRC47,
LRRC59, LSM14A, LTBP3, LTBP4, LUZP1, LYSET, LZTS2, MACO1, MACROH2A1, MAFA, MAFB, MAFF, MAN1A1, MAN1B1, MAN1C1, MAP1LC3A, MAP2K2, MAP3K10, MAP3K11, MAP3K20, MAP3K3, MAP3K5, MAP3K7, MAP4K3, MAP4K4,
MAP4K5, MAP7D1, MAPK1, MAPKAPK2, MAPKAPK5, MARCHF5, MARCHF8, MARCKS, MARK1, MARK2, MARK3, MARK4, MARVELD1, MAST2, MAZ, MBD2, MC3R, MCL1, MCUB, ME1, MEF2A, METRNL, MEX3C, MEX3D, MFHAS1,
MGAT2, MGAT4B, MICU2, MINDY2, MLLT1, MMP14, MOCS3, MOGS, MORC2, MOSMO, MOV10L1, MPRIP, MRAS, MRGPRD, MRPL20, MRPS24, MRPS30, MRS2, MSANTD2, MSC, MSRB3, MTA1, MTCH1, MTCL1, MTCL2,
MTHFD2L, MTMR3, MTRF1L, MXI1, MXRA7, MYBPC3, MYH7B, MYOD1, MYPOP, NAA30, NAB1, NACC1, NAF1, NBL1, NCK2, NCKAP1, NCOR2, NDFIP2, NDRG1, NDST2, NDUFA1, NDUFB1, NDUFB2, NECTIN3, NENF,
NEU2, NEUROG3, NFIL3, NFIX, NGEF, NIBAN2, NIPA1, NIPA2, NKD1, NOC2L, NOP10, NOS1AP, NPAS2, NPLOC4, NPR2, NPTX2, NPW, NR2F6, NRARP, NRIP1, NRTN, NSMAF, NSMCE4A, NT5DC3, NTN4,
NUDT3, NUDT4, NUMBL, NUS1, OAF, OAZ2, OBSL1, OCEL1, ODC1, OLFM1, ORAI1, OSBP, OSBPL11, OSBPL8, OTUD1, OTUD3, OTUD5, OTULIN, OXR1, P3H3, PABPC1L2B, PABPN1, PACS1, PAK2, PALLD,
PALS2, PANK2, PARD3, PARD3B, PCBP1, PCDH7, PCGF6, PDCD2, PDCD7, PDZD8, PEAK1, PEDS1, PELI1, PELO, PET117, PEX6, PGP, PGRMC2, PHC2, PHF1, PHF10, PHLPP1, PHOX2A, PI4K2A, PIK3CB,
PIM3, PINK1, PIP4K2A, PIP4P1, PITHD1, PITPNA, PITPNM2, PKD2, PKDCC, PKN1, PKN2, PLA2G12A, PLAAT5, PLAC9, PLCL1, PLEKHA3, PLEKHF2, PLEKHG3, PLEKHH3, PLEKHM2, PLVAP, PMEPA1, PNRC1, PODXL2, POFUT4,
POGLUT3, POLG, POLR2M, POMGNT1, POU3F1, PPFIA1, PPM1A, PPM1B, PPM1D, PPM1M, PPP1CB, PPP1R12C, PPP1R13B, PPP1R35, PPP1R37, PPP1R3F, PPP2CA, PPP2CB, PPP2R2D, PPP2R5A, PPP3CA, PPP4R1, PPP4R3A, PPP4R4, PPP6R1,
PPTC7, PRDM4, PREX1, PRKACA, PRKAR2A, PRKCA, PRKCB, PRKCI, PRKD1, PRMT6, PRNP, PRRC2A, PRRT4, PRSS23, PSIP1, PSMB4, PSME3, PTGES2, PTH1R, PTK2, PTMS, PTOV1, PTP4A1, PTPMT1, PTPN9,
PTPRA, PTX3, PXDC1, PXK, PXN, PYGO2, RAB10, RAB11FIP3, RAB12, RAB15, RAB21, RAB22A, RAB24, RAB2A, RAB35, RAB3IP, RAB43, RAB5A, RAB5IF, RAB6A, RAC1, RAD23B, RALA, RALGAPA1, RALGDS,
RAMP2, RAP1B, RAP2A, RAPGEF1, RAPGEF2, RASA1, RASD2, RASIP1, RASSF3, RB1, RBM15B, RBM17, RBM42, RBMS1, RBPMS, RCBTB1, RCC1L, RCC2, REEP3, RELA, RELL2, REPS1, RETREG2, RFK, RFNG,
RFX6, RFXAP, RGMB, RHBDF1, RHOQ, RIOX1, RNASE12, RNF10, RNF103, RNF11, RNF111, RNF126, RNF128, RNF130, RNF145, RNF149, RNF166, RNF168, RNF187, RNF19B, RNF217, RNF220, RNPEPL1, ROCK1, ROCK2,
ROMO1, RPL36AL, RPS19BP1, RPS27L, RPS6KA2, RRAGC, RRAS2, RRS1, RTN3, RTN4, RTN4RL2, RUFY1, RUFY3, RUSC2, RXRB, RYK, SAC3D1, SACK1F, SAMD1, SAMD4B, SAP30, SAP30L, SART1, SAV1, SBF1,
SBF2, SBK1, SCAF4, SCAND1, SCART1, SCLT1, SCNN1B, SCRIB, SCX, SDC3, SDHAF1, SEC63, SELENON, SEM1, SEMA6B, SEMA6C, SENP2, SENP6, SEPHS2, SFPQ, SFT2D3, SGMS1, SGPP1, SH2B2, SH2B3,
SH3KBP1, SHB, SHC2, SHE, SHF, SHISA7, SIAH1, SIAH2, SIDT2, SIK1, SIK3, SIM2, SIPA1L2, SIX2, SKI, SLAIN2, SLC12A2, SLC15A4, SLC1A5, SLC22A4, SLC25A16, SLC25A23, SLC25A28, SLC25A33, SLC30A1,
SLC30A4, SLC30A5, SLC30A9, SLC35A3, SLC35E1, SLC35E3, SLC44A1, SLC49A4, SLC7A5, SLCO3A1, SLK, SLMAP, SMAD1, SMAD4, SMAD6, SMAD7, SMAP1, SMAP2, SMARCA5, SMARCD2, SMO, SMTN, SMURF1, SNIP1, SNRNP70,
SNRPC, SNRPF, SNX18, SNX25, SNX9, SOBP, SOCS1, SOCS5, SORT1, SOX13, SOX17, SOX21, SOX9, SPAG9, SPATS2, SPG7, SPINDOC, SPOCD1, SPPL3, SPRED1, SPRED2, SPRY2, SQSTM1, SRC, SRM,
SRRD, SRRM2, SRSF1, SRSF2, SRSF4, SRSF9, SRXN1, SSBP3, SSBP4, SSX2IP, ST7, STIM2, STIMATE, STK39, STK40, STRN3, STRN4, STX2, STXBP5, SUDS3, SUV39H2, SUZ12, SYAP1, SYMPK, SYNPO,
TADA2B, TAF10, TAF4, TAF4B, TAF5, TAF5L, TAMALIN, TAPT1, TARS3, TBC1D1, TBC1D10A, TBC1D10B, TBC1D12, TBC1D20, TBC1D2B, TBCC, TBX1, TBX2, TCF3, TCF7L1, TENT2, TENT4A, TENT4B, TERF2, TESK1,
TFDP1, TGFB1, TGFBR2, THAP12, TIGD5, TIMM29, TIMM8B, TIMP2, TLCD4, TLE3, TLE5, TLK2, TLNRD1, TM9SF3, TMCC3, TMDD1, TMED2, TMED7, TMEM131, TMEM158, TMEM160, TMEM165, TMEM200B, TMEM200C, TMEM238,
TMEM248, TMEM259, TMEM271, TMEM276, TMEM64, TMEM65, TMPO, TMSB10, TNRC18, TOB1, TOMM40, TOMM6, TOP2B, TOX2, TP53RK, TPI1, TPRG1L, TRABD2B, TRAK1, TRAPPC14, TRAPPC8, TRIM27, TRIM28, TRIM3, TRIM44,
TRIM47, TRIM8, TRIR, TRMT61A, TRPC1, TSC22D2, TSPAN5, TTC19, TTC7A, TTC7B, TTC9, TXN, TXNDC11, TXNRD1, TYSND1, UAP1, UBAC1, UBASH3B, UBE2D2, UBE2J2, UBE2M, UBE2O, UBE2Q1, UBE2Q2, UBE2R2,
UBE2S, UBE2Z, UBQLN1, UBQLN2, UBR5, UBTD1, UBXN2A, UCHL1, UGCG, UHMK1, UHRF2, UNC119B, UNC13B, UPF1, URI1, USP1, USP12, USP25, USP48, USP7, UST, UVRAG, VAPA, VASN, VASP,
VCF1, VEGFA, VEGFC, VGLL2, VKORC1L1, VPS54, WAPL, WHAMM, WHRN, WNT4, WRNIP1, WSB2, WTIP, WWC2, WWTR1, XXYLT1, YAF2, YARS2, YBX1, YBX3, YIPF4, YRDC, YTHDC1, YTHDC2, YTHDF1,
YWHAB, ZBTB34, ZBTB7A, ZCCHC2, ZCCHC3, ZDHHC14, ZDHHC18, ZDHHC7, ZDHHC8, ZDHHC9, ZFAND5, ZFP36L2, ZFPM1, ZFTA, ZNF513, ZNF593, ZNF598, ZNF622, ZNF703, ZNF746, ZNF771, ZNF777, ZNF787, ZNF839, ZNRF1,
ZNRF2, ZXDC

Decreased expression (325):
ABTB1, ACVR1B, ADAM30, ADAMTS15, ADAMTS5, ADAMTS7, AFAP1, AIF1L, AKAP9, ALKBH8, AMER1, ANKRD46, AP4M1, APH1A, ARHGEF7, ASB3, ASL, ASXL2, ATG4C, ATL3, ATN1, ATRX, AZIN1, B4GAT1, BAG3,
BBS4, BCKDK, BCL7A, BCS1L, BHLHE41, BIRC2, BIVM, BKGD, BPTF, BRAT1, BRD3, C16orf96, C1orf216, C5orf34, CAMK2G, CAP1, CARF, CBX3, CC2D2A, CCDC163, CCDC30, CCND1, CCP110, CDIN1, CDK20,
CDKL5, CEP152, CEP57L1, CEP68, CFAP20, CFAP410, CHD2, CLN3, CLSPN, CNNM4, CNTRL, COQ9, COX7A2L, CPLX2, CPSF7, CREBRF, CSNK1G1, CYP19A1, D2HGDH, DDX6, DELE1, DHDH, DHODH, DHTKD1, DHX35,
DNAJA1, DNAL1, DPY19L4, DPYSL2, DSPP, DUS3L, DUSP16, E2F2, ECHS1, ECI2, EEF1A1, EEF1B2, EEF1D, EEF1G, EEF2, EFCAB5, EFHB, EGR2, EHD2, EIF2A, EIF2S3, EIF3E, EIF3H, EIF3I, EIF4B,
ELOVL4, EPCIP, EPS15L1, EZH1, FBXO46, FOSB, FSTL1, FUNDC2, GATAD2B, GDI2, GEMIN8, GRHL3, GTF2H4, GYG1, H3C13, HACL2, HAUS1, HDAC11, HELLS, HNRNPDL, HPS3, HS1BP3, HSF2, HYKK, IFNGR1,
IFT70B, IFT74, IFT88, IGBP1, IGF2BP3, IKZF2, IL11RA, IMPACT, INO80D, KDM5A, KIAA0586, KIF23, LCOR, LDLRAD2, LENG9, LETMD1, LHFPL5, LIFR, LMBRD2, LRRC17, LRRC45, LRWD1, LTAP1, MAN2B2, MAP3K1,
MAP3K14, MAP3K19, MAPK8, MARF1, MAVS, MEIS1, METTL23, MGARP, MIIP, MMS19, MNS1, MPST, MROH2A, MTFMT, MYBPC1, NAA16, NAA80, NCAPD2, NCOA7, NDUFAF7, NEMP2, NFKBIZ, NIM1K, NKIRAS1, NMT2,
NPM1, NRAS, NUDT5, NUSAP1, OCSTAMP, ODAD1, ORC5, ORC6, ORMDL1, OSGEPL1, OSR2, OXA1L, PA2G4, PARP1, PCDHB15, PCGF2, PDCD4, PDE7B, PEX10, PHF20, PHF21A, PHLDB2, PIAS3, PIK3C3, PIK3R1,
PLP2, PMM1, PMS1, PNRC2, POMK, PON3, PPM1K, PPP2R5C, PRC1, PRIM2, PRKRA, PROCA1, PRR11, PRRC2C, PSD, PSMD5, PTGR1, PTPN3, PUM2, PWWP3A, QARS1, R3HDM1, RAB5B, RABEP2, RABGGTA,
RACK1, RAD50, RAI2, RBBP9, RBM38, RBMS2, RBPJL, RETREG1, RFC1, RFX2, RNF150, RO60, RPL14, RPL15, RPL22, RPL4, RPL6, RPL7, RPL8, RPL9, RPLP0, RPS3, RPS3A, RPS4X, RPS5,
RPS6, RPSA, RREB1, RTL1, SELENOT, SEPTIN2, SERPINE1, SESN1, SIN3A, SLC25A17, SLC25A19, SLC25A4, SLC35A5, SLC39A13, SLX1A, SMC4, SMC6, SNAP23, SNX16, SNX2, SOCS2, SP1, SPNS1, SSH3, STK38,
STX19, SYDE1, TAB1, TACC1, TADA2A, TBC1D17, TBCK, TCEANC2, TECPR1, TFAP4, THG1L, TK1, TMBIM6, TMC4, TMEFF2, TMEM129, TMEM220, TMEM9, TNRC6B, TONSL, TP53, TRMT1, TTC39A, TTI1, TTYH1,
TTYH2, TUBA1A, TUBB3, TUG1, UBL7, UBLCP1, USF1, USP34, UVSSA, VIPAS39, VPS11, WARS2, WASHC1, WIPF2, XNDC1N, YME1L1, ZCCHC7, ZFHX3, ZFHX4, ZFP90, ZFYVE1, ZMAT1, ZNF146, ZNF280C, ZSCAN26

Study: GSE77178
Link: https://rummageo.com/term-search?q=GSE77178
